Organism: Homo sapiens
Source: Harmonizome dataset Carcinogenome Chemical Perturbation Carcinogenicity Signatures
Set type: small molecule perturbation
Association: gene-small molecule perturbation associations by differential expression of gene following small molecule perturbation
Measurement: gene expression by L1000 assay

Increased expression (26):
GSTZ1, CSK, E2F2, DENND2D, HEBP1, P4HTM, IKBKE, DIPK1A, RRS1, CLPX, HOXA10, TRIM13, CHAC1, PLSCR1, LOC122526780, JADE2, NUCB2, ZNF589, TNIP1, MBNL2, NPDC1, DYNLT3, SQOR, PTK2, CTNNAL1,
NUDT9

Decreased expression (27):
CNDP2 LDHD PKIG DSG2 UBE3C IARS2 NRIP1 TLR4 SLC35F2 TARBP1 OXA1L NT5DC2 HERPUD1 MAPK13 FBXL12 WASHC4 HMGCS1 ZNF586 CHIC2 GNAS ABCF3 ERC2 LRPAP1 IDH1 TM9SF3
PCNA KDM3A

Set: CRCGN010_HEPG2_24H:G06
4,4'-ddt 1.26 um perturbation at 24 h in HEPG2 (Carcinogenome)
